# BRD-K51575138_TPCA-1_MCF7_24.0_h_10.0_um

Organism: Homo sapiens
Source: Harmonizome dataset LINCS L1000 CMAP Signatures of Differentially Expressed Genes for Small Molecules
Set type: small molecule perturbation
Association: gene-small molecule associations by differential expression of gene following small molecule perturbation
Measurement: gene expression by L1000 assay

Increased expression (72):
1060P11.3, ANK3, AREG, ARMCX1, ATP11B, AZGP1, BCAM, BTG2, C1QA, CAV1, CCN1, CCN2, CCND2, CCNG1, CD59, CDH1, CDKN1A, CHI3L1, CILP, COL4A5, CXCL9, DDIT4, DHCR24, DNAJC12, DST,
ELAPOR1, FAS, FXYD3, GADD45A, GBP1, GBP2, GLRX, GSDMB, GSN, H1-2, H2AC6, H2BC12L, H2BC21, H2BC5, H2BC6, HLA-DQA1, HSD17B11, IER5, INHBB, ITGB5, ITM2B, LAMP2, LXN, NEBL, NUCB2,
PDE4DIP, PIP, PLA2G2A, PRUNE2, PTPRN2, PYCARD, RARRES2, RTN2, SAT1, SCGB1D2, SCGB2A1, SCNN1A, SCPEP1, SELENBP1, SESN1, SH3BGRL, SST, ST6GALNAC2, TMEM176B, TPP1, TRIM22, YBX3

Decreased expression (43):
- AKAP12 (A-kinase anchoring protein 12)
- ATAD2 (ATPase family AAA domain containing 2)
- AURKA (aurora kinase A)
- BID (BH3 interacting domain death agonist)
- BIRC5 (baculoviral IAP repeat containing 5)
- BLM (BLM RecQ like helicase)
- CCNF (cyclin F)
- CDC6 (cell division cycle 6)
- CENPA (centromere protein A)
- CENPE (centromere protein E)
- CENPF (centromere protein F)
- CEP55 (centrosomal protein 55)
- CKS2 (CDC28 protein kinase regulatory subunit 2)
- CXCL8 (C-X-C motif chemokine ligand 8)
- CYBA (cytochrome b-245 alpha chain)
- DBF4 (DBF4-CDC7 kinase regulatory subunit)
- DCK (deoxycytidine kinase)
- DLGAP5 (DLG associated protein 5)
- GTSE1 (G2 and S-phase expressed 1)
- H4C3 (H4 clustered histone 3)
- IMPA2 (inositol monophosphatase 2)
- KIF14 (kinesin family member 14)
- KIF20A (kinesin family member 20A)
- LMNB1 (lamin B1)
- MAGEA1 (MAGE family member A1)
- MAGEA12 (MAGE family member A12)
- MAGEA3 (MAGE family member A3)
- MAGEA6 (MAGE family member A6)
- MCM10 (minichromosome maintenance 10 replication initiation factor)
- MKI67 (marker of proliferation Ki-67)
- NEK2 (NIMA related kinase 2)
- NUSAP1 (nucleolar and spindle associated protein 1)
- PBK (PDZ binding kinase)
- PITX1 (paired like homeodomain 1)
- POLE2 (DNA polymerase epsilon 2, accessory subunit)
- SLC25A13 (solute carrier family 25 member 13)
- SNRNP25 (small nuclear ribonucleoprotein U11/U12 subunit 25)
- SPC25 (SPC25 component of NDC80 kinetochore complex)
- SRC (SRC proto-oncogene, non-receptor tyrosine kinase)
- ST3GAL5 (ST3 beta-galactoside alpha-2,3-sialyltransferase 5)
- TACC3 (transforming acidic coiled-coil containing protein 3)
- UBE2C (ubiquitin conjugating enzyme E2 C)
- UBE2S (ubiquitin conjugating enzyme E2 S)
